Expression In Cerebrum Of 18 Wk R6/1 HD Mice GSE3621
Mus musculus, Enrichr library HDSigDB Mouse 2021

Study: GSE3621
Set type: gene signatures collected for Huntington's disease research
Resource: https://www.hdinhd.org/

Genes (373):
Abca1, Abi3bp, Actn2, Acvr1c, Adamts18, Adamts3, Adcy5, Adgrb2, Adora2a, Agt, Aifm3, Ak5, Akap5, Aldoc, Alox12b, Angpt1, Ankrd33b, Ankrd63, Apod, Arc, Arg2, Arhgap32, Arhgef17, Arhgef7, Armc8,
Arpp19, Arpp21, Asb11, Atad2b, Atp2b1, Avp, Bag2, Baiap2, Bcl11b, Bdnf, Bhlhe40, Brca1, Bsn, C1ql2, Cabp1, Cacna2d3, Cacnb1, Cacng3, Camk1g, Camk2a, Camkk2, Camkv, Capn3, Catsperz, Cbx4,
Ccdc3, Cck, Cckbr, Ccl25, Ccn2, Ccni, Cdk5r1, Cenpw, Cep170, Cfap300, Chdh, Chn1, Cidea, Clmn, Cnih2, Cntn6, Coch, Col19a1, Col1a2, Col3a1, Col4a5, Col6a1, Col9a3, Cplx2, Cplx3,
Cpne7, Cpne9, Cracdl, Crebzf, Crh, Crhbp, Crip2, Crym, Ctxn1, Cxcl14, Cyp46a1, Daam1, Dclk1, Ddit4l, Ddn, Dgkb, Dgkz, Dio2, Dkkl1, Dlg4, Dlgap1, Dlgap2, Dmkn, Dnah1, Dnai1,
Doc2a, Dpf1, Drd1, Drd2, Dusp14, Dusp18, Ecel1, Egr2, Egr3, Elapor1, Elovl2, Enc1, Epop, Erc2, Etnk1, Etnppl, Etv5, Extl1, Fam131a, Fancd2, Fbxw7, Fosl2, Galntl6, Glul, Gng7,
Gp1bb, Gpr6, Gpr83, Gpr88, Gprasp2, Grm3, Grp, Gsg1l, Guf1, H2ac4, Habp4, Hlf, Homer1, Hpca, Hrh3, Hrk, Hs3st2, Hspa1b, Htr1a, Ido1, Ier5, Ier5l, Ifit3, Igfbp4, Igfbp5,
Il33, Il6st, Inf2, Insl5, Iqgap2, Irf7, Irf9, Itih3, Itpka, Kalrn, Kcnb1, Kcnh3, Kcnip2, Kcnip3, Kcnj9, Kcnma1, Kcnq5, Kcnv1, Kctd1, Kctd16, Kctd4, Kif13a, Klf10, Lamp5, Lcmt2,
Lemd1, Limd2, Lin7b, Lingo1, Lmo4, Lpl, Lypd1, Lyrm4, Lzts3, Malat1, Marcks, Mast3, Matn2, Mdfic2, Mef2c, Mei1, Meis1, Moxd1, Mprip, Mri1, Mtrex, Mtrr, Myh6, Myh7, Myl4,
Myo5b, Nab2, Ncor1, Necab2, Necab3, Nedd4l, Neto1, Neurod6, Nfe2l3, Ngef, Nlk, Nmi, Nnat, Nos1ap, Npas2, Nppc, Nptxr, Npy, Npy2r, Nr4a2, Nrn1, Nwd2, Onecut2, Otof, Ovgp1,
Oxt, Pamr1, Parp12, Pax6, Pcp4, Pcsk2, Pde10a, Pde1b, Pde7b, Pdlim7, Pdp1, Pdyn, Pdzd2, Penk, Pex6, Phkg1, Phyhip, Pitpnc1, Pitpnm2, Pkp2, Plekhg1, Plk5, Plpp6, Plxna2, Plxnd1,
Pmch, Pmepa1, Polr2a, Ppp1r1a, Ppp1r1b, Ppp3ca, Ppp6r3, Pradc1, Prkcb, Prkcd, Prkce, Prkcg, Prkg2, Prxl2c, Psd, Psrc1, Ptgs2, Pthlh, Ptk2b, Ptpn5, Qrfpr, R3hdm1, Rab3c, Ramp3, Rasd1,
Rasd2, Rasgef1b, Rasgrf2, Rasgrp1, Rasgrp2, Rasl10a, Rbis, Rbm28, Rerg, Rgs11, Rgs13, Rgs14, Rgs16, Rgs2, Rgs20, Rgs4, Rgs9, Rhbdl3, Rhobtb2, Rhpn2, Rilpl1, Rin1, Rnpep, Rock1, Rskr,
Rsph10b, Rspo2, Rtp4, Rufy3, Rxrg, Ryr1, S100b, Samd14, Scn4b, Scn9a, Sdk2, Sdr39u1, Sec14l1, Sema4a, Sema7a, Septin5, Sfmbt2, Sh2d5, Shank3, Sin3b, Sipa1l1, Slc1a2, Slc39a2, Slc45a3, Slc6a11,
Slc6a2, Slc6a3, Smoc2, Spag5, Spink8, Ssbp4, Sst, Sstr2, Sstr4, Stard8, Stat1, Syndig1l, Syne1, Synpo, Syt17, Syt6, Syt7, Tacc1, Tafa1, Tamalin, Tcerg1, Tjp2, Tle2, Tm2d2, Tm6sf2,
Tmem121b, Tmprss5, Tnnc1, Tnnt1, Trmt6, Trpc6, Tspan5, Ttc14, Ttyh1, Tyro3, Usp18, Usp48, Vim, Vip, Vxn, Wfs1, Wipf3, Xaf1, Xpo4, Zc2hc1a, Zic3, Zmat4, Zmynd8
